Age-Resolved Ribosome Kidney Samples GSE123981 1
Mus musculus, Enrichr library RNAseq Automatic GEO Signatures Mouse

Study: GSE123981
Set type: genes differentially expressed between conditions of a GEO RNA-seq study

Up-regulated or higher (250):
4833439L19Rik, Abca13, Acsm2, Acss1, Adam15, Adgrg1, Aif1l, Amn, Ankrd65, Dao, App, Aqp2, Aqp6, Arhgef16, Arhgef28, Arnt2, Asb9, Atp1a1, Atp6v0a4, Atp6v1b1, B3gat2, Baiap2l2, BC034090, Bcam, Bnc2,
Bsnd, C1qtnf12, Ca12, Cachd1, Casr, Cbx6, Cckar, Cda, Cdh16, Cdk16, Cdkl1, Celsr2, Cgref1, Clcnka, Clcnkb, Cldn19, Clstn1, Cnksr1, Col4a4, Cryab, Crym, Cspg4, Ctdspl, Cubn, Cwh43,
Ddn, Ddr1, Dlec1, Dleu7, Dok4, Dpep1, Dtx3, Eci3, Efhd1, Egf, Emx1, Emx2, Epcam, Eps8, Erbb2, Erich4, Evc, Fa2h, Fabp3, Fads3, Fam151a, Fam171a1, Fbxo10, Fermt1, Flrt1,
Folr1, Foxi1, Fut9, Fxyd2, Fzd1, Galnt11, Galnt14, Gipc2, Glb1l2, Glis2, Glis3, Gramd1b, Guca2b, Gys1, Hoxa10, Hoxa7, Hoxa9, Hoxb8, Hoxb9, Hoxc10, Hoxd10, Hoxd8, Hoxd9, Hsd11b2, Hsd3b4,
Hsd3b8, Hspa12a, Igf1r, Igsf3, Il17rd, Inpp5j, Irx2, Itgb6, Itgb8, Kazn, Kcne1, Kcnj1, Kcnj12, Kcnj15, Kcnj16, Kcnq1, Kctd17, Kif12, Kl, Krt7, Lama5, Large2, Ldhb, Lhx1, Lrp2,
Lrpap1, Lrrc66, Lrrk2, Macrod2, Mal, Map3k7cl, Mapt, Marveld3, Mecom, Mep1a, Mfap3l, Mgat3, Mpped1, Mturn, Myo15b, Ndrg1, Nepn, Neu1, Nherf4, Nphs2, Npnt, Osbpl6, Osr2, Ovol1, Oxgr1,
P3h2, Paqr5, Pax2, Pdzd2, Pdzk1ip1, Ggt1, Pip4k2c, Pkhd1, Plau, Plxdc2, Podxl, Pou3f3, Ppip5k1, Ppp1r16b, Ppp1r1a, Prom2, Prr15l, Prr35, Pth1r, Ptpdc1, Ptpn13, Rab11fip3, Rab11fip5, Rapgef3, Rflnb,
Rhcg, Rhpn1, Rnf183, Satb2, Selenom, Sema3b, Sema5a, Sfrp1, Sh3gl2, Sh3tc2, Shroom4, Sim1, Sim2, Slc12a1, Slc12a3, Slc16a14, Slc18a1, Slc22a12, Slc22a13, Slc22a6, Slc22a8, Slc30a2, Slc34a1, Slc34a3, Slc35f3,
Slc5a12, Slc5a2, Slc5a9, Slc60a2c, Slc6a15, Slc6a17, Slc6a18, Slc6a20b, Slc6a8, Slc7a9, Slc9a2, Slc9a3, Slco1a6, Slco3a1, Slit2, Sostdc1, Spata31e3, Spint1, St14, St6galnac2, St8sia1, Stk32b, Sufu, Sv2a, Sypl2,
Tbc1d22b, Tfap2b, Tfcp2l1, Tmem174, Tmem178, Tmem213, Tmem229a, Tmem252, Tmem52b, Tmprss2, Tmt1a2, Tprn, Trabd2b, Trpc1, Trpv5, Tspan5, Tulp3, Umod, Ush1c, Vdr, Vil1, Vstm2a, Vwa2, Wdr72, Zfp503

Down-regulated or lower (250):
Kng1, Ndrg2, Sec16b, Agmat, Slc10a1, Ces1c, Apon, Inhca, C1ra, Mtarc1, Cyp4f14, Pemt, Otc, Lcat, Sema4g, Tspan12, Creb3l3, Acsl5, Fetub, Etnk2, Slc25a47, Trf, Itih2, Plcxd2, Ppm1k,
B4galnt1, Abcc3, Rgn, Cyp2a12, Tmprss6, Itih1, Urah, Bbox1, Apoc4, Sec14l2, AI182371, Slc27a5, Slc7a2, Atp11c, Vipr1, Stap2, Cyp27a1, Serpinc1, Hrg, Angptl3, Acsf2, Abca1, Tfr2, Sdc1, Maob,
Sntb1, Apof, Oaf, Cyp4f15, Gch1, Gfra1, Gpt, Cyp2c50, Cd1d1, Hs3st3b1, Ppa1, Asgr2, Pgrmc1, Pon1, C4bp, Apob, Colec11, Smoc1, Abcc6, Gsta3, Scp2, Dhdh, Ackr5, Upp2, Ces3a,
Slc35e2, Qsox1, Zcchc24, Ugt1a6b, Mbl1, Mmp19, Gltpd2, Gcgr, Gne, Crp, Aqp9, F5, Clec4g, Ugt2b34, Myo1b, Rdh7, Pglyrp2, Fxyd1, Fgg, Cdo1, Plg, Igf1, Cps1, Apoc3, Apoh,
Apoc1, Iigp1, Glud1, Masp1, Pygl, Ttpa, Serpind1, St6galnac6, Dtx3l, Mug1, Sorbs2, Itih4, Mst1, Ambp, Vtn, Slc38a4, Lsr, Slc19a2, Sec14l4, Apoa5, Lrp1, C8a, Ugt1a1, Oit3, C2cd2,
Cyp2d10, Serpina1b, Raph1, Hc, Psd3, Ceacam1, Dpys, Stbd1, Uox, Rhou, Hspb8, Dap, Abcb4, Creg1, Urad, Egfr, Gnmt, Abcb11, Cp, Slc29a1, C1s1, Baat, Tdo2, Fn1, Gls2,
Ugt2b1, Mttp, Alb, Slc1a2, Rbp4, Cdk17, Cyp2d22, Fads1, Slco1b2, Mgst1, Cyp4v3, Asgr1, Gpt2, Abca8b, Nr5a2, Serpina1c, Serpina11, Cpb2, Rnase4, Gckr, Cfhr2, Hpx, Apoe, Nrn1, Serpina3k,
Cyp2f2, Tm7sf2, Itih3, Fads6, Gulo, Dennd5b, St3gal4, Cyp3a13, Sult1a1, Cfhr1, Dnase2b, Cyp3a11, Fga, Cdh2, Scarb1, Hgfac, Ugt2b5, Deptor, Lgals9, Hsd17b13, Abhd15, Gpld1, Pid1, Abca6, Klkb1,
Ulk2, Ugt2b36, Mug2, Stab2, Colec10, Mmd, Dpyd, Ca8, F7, Proz, Ces1b, Bhmt, Cyp3a25, Apoa2, C3, Cfi, Cfhr3, Dpy19l1, Arg1, F10, Slc25a22, Slc38a3, Apoa1, Nags, Fgb,
Rapgef4, Ube2l6, Dnase1l3, Dsg2, Akr1c6, Akr1c12, F12, Bmp10, Agt, Ahsg, Cpn2, Cfhr4, Ahr, Mat1a, Reep6, Serpinf1, Ugt1a6a, F2, Reln, Prox1, Rnf144b, H2-Q10, Pxdc1, Rarres2, Gc
